# MGS1172 Murine TA and EDL muscles calorie restricted diet v control GSE34773

Organism: Mus musculus
Source: Enrichr library SysMyo Muscle Gene Sets
Set type: genes differentially expressed in disease samples or models against controls
Resource: http://sys-myo.rhcloud.com/

Down-regulated or lower (171):
Tdrd3, Ccne2, Dpysl3, Mrln, Rab11fip3, Itm2c, Golph3, Ca11, Slc6a8, Creb3l1, Pea15a, Gid4, Tspan6, Gtpbp2, Itih5, Col1a2, Aplnr, Plxnd1, Tm9sf3, Snx24, Arhgef10l, Arih1, Cbfb, 4930512H18Rik, Ehbp1l1,
Kif3c, Ntmt2, Cpeb1, Slc26a6, Amhr2, H2-Eb1, Chad, Cd74, Klhl29, Tnmd, Mapre3, Trp53i11, Col5a2, Itga1, Man2a2, Uaca, Ulk1, Susd6, Col6a3, Nid1, Fbln7, Col15a1, Psap, Adam19, Ppp2cb,
Npdc1, Kcnab1, Col6a2, Ccnd1, Zbtb47, Rnf11, Cd81, Ulk2, Mapk14, Gtf2e2, Aebp1, Vsir, Col6a1, Twsg1, Gpam, Serpinh1, Plekhb1, 5031439G07Rik, Map7d1, Creld1, Ubr4, Pole4, Prelp, 1700001O22Rik, Ppic,
Igfbp7, Serpinf1, Mss51, Lama2, Smtnl2, Ahsa2, Ykt6, Mylk2, Naalad2, Svep1, Slc16a10, Nkain1, Col5a1, Pla2g7, Ifngr2, Trim8, Iqsec1, Arpc3, Mllt11, Cept1, Lrrc20, Mafg, Tgfb3, Fap, Rock2,
Samd8, Prkab2, Pla1a, Rnf139, Sqstm1, Kera, Asb10, Dnaja1, Stk16, Setd7, Taf7, Traf3, Fez2, Sparc, Lrrc2, Mtss2, Relb, Rmnd5a, Itga6, G6pc3, Kctd9, Zfp467, Vps72, Sms, Anxa7,
P4ha2, Scn1b, Pfkm, Igfbp5, St3gal2, Smco4, Rcan1, Psme4, Col4a1, Tpx2, Rab5c, Vps37c, Itgb5, Me1, Pcolce, Loxl2, Pmepa1, Wnt9a, Adgrl1, Ltbp4, Msrb3, H2-Ab1, Dnajb2, Ssx2ip, Thy1,
Vps26c, Cxcl14, Tppp, App, Col4a2, Chek2, Phka1, Mmp2, Itgbl1, Phlda3, H2-Aa, Zfand3, Camk1, Ushbp1, Lamc1, Sh3d19, Pacs2, Cdk19, Zfp532, Ankrd40, Rarb

Study: GSE34773
